Organism: Homo sapiens
Source: Enrichr library RummaGEO DrugPerturbations 2025
Set type: genes differentially expressed after treatment with a drug or compound
Resource: https://rummageo.com/

Up-regulated or higher (566):
ABHD2, ABR, ACADVL, ACD, ACOT8, ACSL1, ACTN1, ACTR10, ACTR1B, ADCY8, ADD1, ADGRG1, ADPGK, AHNAK2, AIG1, AKR1C2, ALAD, ALDH3A2, AMPH, ANAPC13, ANK2, ANKH, ANTXR2, ANXA5, AP2M1,
APLN, APLP2, APP, AQP9, ARF4, ARFGEF2, ARHGAP1, ARHGAP22, ARHGAP24, ARL4C, ARL6IP5, ARMC9, ARMCX2, ARPC2, ARPC3, ARRDC4, ARSJ, ARV1, ASAH1, ATG13, ATG4A, ATG7, ATOSB, ATP10D, ATP1A4,
ATP1B3, ATP2B4, ATP6AP2, ATP6V1D, ATRAID, B4GALT1, B4GAT1, BACE1, BBS2, BEX3, BHLHE41, BLTP2, BMERB1, BNIP3, BRK1, BTBD6, C14orf132, C1QTNF1, C1S, C6orf120, CA12, CACNA1A, CALM1, CALR, CAP1,
CAPN2, CAPN5, CAV1, CBR1, CCDC136, CCDC80, CCN2, CD47, CD59, CD68, CD99L2, CDK4, CEMIP, CFI, CHMP4B, CHPF2, CIITA, CKAP4, CLCN4, CLMP, CLSTN3, CNIH3, CNOT12, COL16A1, COL4A6,
COL5A1, COL6A1, COL6A2, COL7A1, COPRS, CORO1C, CORO2B, CPA4, CREB3L1, CREB3L4, CREBL2, CRIM1, CRTAP, CRYBG1, CSRP1, CSTB, CTSB, CTSC, CTSK, CTSL, CTTN, CYBRD1, DAB2, DCTD, DEGS1,
DENND2B, DLX5, DNASE1L1, DNASE2, DNM1, DNPEP, DPH3, DPP3, DPP4, DPYSL3, DRC9, DUSP12, DUSP3, DYNC1H1, DYNC1I2, DYNLL1, ECE1, ECHS1, EDEM1, EDEM2, ELOVL1, ELOVL4, EMC1, EMC3, EMC7,
ENC1, ENO2, ENPP1, ENTPD4, EPAS1, EPDR1, EPHA5, ERGIC1, ERGIC3, ERLIN1, ERLIN2, ESYT1, ETS1, EXOC4, EXT1, EXT2, EXTL2, F2R, FAM114A1, FAM13B, FAM20C, FAM234A, FAM50A, FAT4, FHAD1,
FIGN, FJX1, FKBP10, FKBP9, FLNC, FN1, FOSL2, FOXG1, FOXL1, FSTL1, FTL, FXYD5, FYN, FZD1, GALNS, GALNT10, GALNT2, GALNT5, GANAB, GBA1, GBE1, GCNT1, GDE1, GDF11, GGT7,
GLB1, GLRX, GLRX3, GM2A, GMNN, GNS, GPAT3, GPNMB, GPR107, GPX8, GRB10, GREM1, GSN, GUCY1B1, H6PD, HBEGF, HDLBP, HEG1, HEXA, HEXB, HGSNAT, HIGD1A, HIPK2, HLA-DQB2, HLA-DRB1,
HLA-DRB3, HM13, HMCN1, HMOX1, IDS, IGF2R, IL10RB, IL31RA, ILK, INSYN2B, ITGA5, ITGA7, ITGB1BP1, ITGB3, ITM2C, ITPR1, KANK2, KCTD7, KDELR2, KIAA0319L, KIAA1217, KIF13B, KIF3B, KIF3C, KIF5C,
KIFAP3, KIRREL1, KLHDC10, KYNU, LAMA4, LAMB1, LAMC1, LAMP1, LAPTM4A, LDB2, LEPROT, LGALS1, LHFPL2, LHFPL6, LIMA1, LMO2, LOXL1, LOXL3, LPIN2, LPXN, LRFN5, LRP10, LRP12, LRPAP1, LTAP1,
LTBP1, LTBP3, M6PR, MACF1, MAGED1, MAGED2, MAN1B1, MAN1C1, MAP2K1, MAP4, MAP4K4, MAPK7, MAPKAP1, MATN2, MBOAT2, MCAM, MCFD2, MDH1, MEGF8, MEIS2, MEST, METAP1, MFSD1, MFSD11, MGLL,
MGST1, MICAL2, MKRN1, MLEC, MLH1, MLPH, MMP14, MMP24OS, MPC2, MPRIP, MPZL1, MRC2, MRPS6, MSN, MTPN, MVP, MXRA7, MYDGF, MYL12A, MYL6, MYO1B, MYPN, NAV1, NAV2, NBR1,
NCSTN, NDRG1, NDST1, NDUFB2, NDUFB6, NETO2, NFASC, NFE2L1, NID2, NIPAL3, NOMO1, NOTCH2, NPC1, NPC2, NR1H2, NRP2, NT5E, NTNG2, NUCB1, NUMB, NUPR1, NXPE3, OLFML2A, OLFML2B, OPTN,
ORAI2, OS9, P3H1, P3H2, P4HA2, PALM2AKAP2, PAPPA, PARVA, PBXIP1, PCDH17, PCDHB7, PCYOX1, PCYT1A, PDE4DIP, PDGFC, PDIA4, PDIA5, PDIA6, PDLIM2, PDZRN3, PEA15, PEG10, PFKFB4, PFN2, PGK1,
PGM1, PHF20, PHYH, PI4K2A, PIGO, PIK3R3, PIP4K2B, PITRM1, PKIA, PKIB, PKM, PLAU, PLEKHA2, PLEKHB2, PLPP3, PLXDC1, PMVK, PNKD, POFUT1, PON2, PPA2, PPIB, PPP1R3C, PPP1R7, PREX1,
PRICKLE2, PRKCA, PRKCE, PROS1, PRR5L, PRSS23, PSD3, PSMD2, PTGER2, PTN, PTPRN2, PTTG1IP, RAB31, RAB5IF, RALGAPB, RAPH1, RASSF8, RBL2, RBMS1, REEP5, RFX8, RGS3, RHEB, RIMS3, RNASE3,
RNF103-CHMP3, RNF145, RNF213, RNF7, RPA3, RPL9, RPN2, RTF2, RTN3, RTN4, S100A10, S100A11, SARAF, SASH1, SCGB1D1, SCPEP1, SDC4, SEC11A, SEC24D, SEC31A, SEL1L3, SEMA4B, SEMA7A, SERINC1, SERINC3,
SERPINE1, SERPINE2, SERPINH1, SFXN3, SFXN5, SGCE, SH2B3, SH3BGRL, SH3BGRL3, SLC20A1, SLC25A13, SLC2A3, SLC35B4, SLC35H1, SLC43A3, SLC9A7, SLFN5, SMARCA2, SMARCAL1, SMIM3, SMPD1, SND1, SNX21, SNX33, SOAT1,
SOS1, SPATA20, SPEG, SPOCD1, SPRY2, SPTAN1, SPTBN1, SQSTM1, SRPX, SSR2, STARD3NL, STAT1, STEAP3, STON2, STRADB, STX16, STX1A, STX4, SUMF1, SVIL, SYNE1, SYNJ2, SYNPO, TAC4, TAGLN2,
TATDN2, TBC1D9, TBX18, TCEAL1, TCTA, TCTN3, TENM3, TENT5A, TFE3, TGFA, TGFBR2, TGOLN2, TIMP1, TIMP2, TM7SF3, TM9SF4, TMBIM1, TMBIM4, TMED3, TMED9, TMEM100, TMEM14C, TMEM158, TMEM43, TMEM50A,
TMEM59, TMTC1, TNFRSF21, TPM1, TRABD2A, TRAK2, TRAM2, TRIM2, TRIO, TRPC4AP, TSPAN13, TXLNA, TXNDC15, UAP1L1, UBE2E3, UBE2H, UPF3A, UROD, VAMP3, VCL, VCP, VEGFA, VEGFB, VOPP1, WDR1,
WDR37, WIPI1, WLS, WNT7B, WSB2, XYLT1, YKT6, ZBTB4, ZBTB47, ZC4H2, ZCCHC24, ZDHHC13, ZHX3, ZMYND8, ZNF134, ZNFX1

Down-regulated or lower (1106):
AARSD1, AATF, ABCA2, ABCF1, ABHD10, ABHD12B, ABLIM1, ABT1, ACACA, ACADSB, ACOD1, ACSF3, ACSL5, ACTG1, ACVR2B, ADAM11, ADAM19, ADARB1, ADCY8, ADGRB1, ADGRE2, ADGRL1, ADIRF, ADNP2, ADRA2C,
ADSL, AFAP1L1, AFG2A, AGO1, AGO2, AHSA1, AIF1L, AKAP1, ALAS1, ALDH1B1, ALDH7A1, ALYREF, AMOT, AMOTL1, ANAPC1, ANAPC15, ANGEL1, ANKLE1, ANKRD10, ANKRD11, ANKRD18A, ANKRD33B, ANKRD40, ANKRD6, ANO1,
ANO9, AP1B1, AP1S3, AP2A2, AP3S1, APEX1, ARF6, ARGLU1, ARHGAP19, ARHGAP4, ARHGEF16, ARHGEF35, ARHGEF39, ARHGEF7, ARID1A, ARVCF, ASMTL, ASRGL1, ASS1, ATF4, ATG12, ATMIN, ATP11A, ATP2A3, ATXN2,
AURKB, B3GALNT2, B4GALT5, BAG6, BAIAP2L1, BAZ2A, BCL7A, BCORL1, BEX2, BICRAL, BLACAT1, BLTP3A, BMP8A, BMS1, BOD1, BRD1, BRD9, BRI3BP, BRPF3, BST2, BTG2, BTN3A3, BUB1B, BUB1B-PAK6, BYSL,
C1orf115, C1orf198, C1QBP, C1QL3, C20orf96, C2CD3, C6orf136, CABIN1, CABLES1, CACYBP, CADM4, CALB2, CARM1, CASC3, CASP2, CAV2, CBX1, CCDC117, CCDC120, CCDC137, CCDC57, CCDC59, CCDC86, CCNB1IP1, CCNE1,
CCNF, CCNJ, CCT2, CCT3, CCT5, CCT8, CDC25B, CDCP1, CDH15, CDKN2B, CDKN2C, CDS2, CDX2, CEBPA, CELSR1, CELSR2, CENATAC, CENPV, CEP95, CFAP68, CFAP73, CGN, CHAF1A, CHD4, CHD8,
CHST6, CHTF18, CIMIP2C, CLDN4, CLDN7, CLMN, CLPB, CLUH, CMTM7, CNOT3, CNTNAP3B, COA7, COL4A4, CORIN, CORO2A, CPLX1, CPNE7, CPOX, CPSF6, CRACR2A, CREBBP, CRISPLD2, CRKL, CRLF3, CSAG3,
CSNK1E, CSNK2A2, CSNK2B, CTBP2, CTR9, CTSH, CTSV, CTSZ, CXXC1, CYB5B, CYFIP2, CYP24A1, CYP2S1, CYP4F12, CYP4F22, CYRIB, CYTH2, D2HGDH, DAZAP1, DBN1, DBNDD1, DCAF1, DCP1A, DCUN1D5, DDAH1,
DDN, DDR1, DDX39B, DDX42, DDX46, DDX55, DDX6, DDX60L, DENND2D, DFFA, DGCR8, DHCR24, DHRS2, DHX16, DHX34, DIAPH1, DIO3, DIS3, DISP3, DKC1, DKK1, DLAT, DMBX1, DNAAF5, DNAJA3,
DNAJA4, DNAJC2, DNMT1, DNMT3B, DOCK6, DOCK9, DPF2, DR1, DSG2, DUOX1, DUSP2, DUSP6, E2F2, E2F3, E2F7, E4F1, EBF4, EBNA1BP2, ECHDC3, EFCC1, EGFL7, EGR1, EHD4, EHHADH, EHMT2,
EI24, EIF2A, EIF3B, EIF3D, EIF3G, EIF3L, EIF4A3, EIF4B, EIF4ENIF1, EIF4G1, ELF3, ELMO3, EME1, EMID1, EMILIN2, EOMES, EP300, EPB41, EPOP, EPPK1, EPS8L2, ERBB2, ERBB3, ERCC2, ERRFI1,
ESAM, ESPL1, ETS2, ETV4, EWSR1, EXO1, EXPH5, EZH2, EZR, F3, FABP5, FAF1, FAHD2B, FAM117A, FAM169A, FAM241B, FAM89A, FANCA, FARSA, FBL, FBN3, FCGBP, FDXR, FGD4, FGD6,
FGF19, FGFR3, FGFR4, FKBP4, FKBP5, FNBP1L, FOXA1, FOXC1, FOXK1, FOXK2, FOXRED2, FTSJ3, FUBP1, FUBP3, FUT1, GAL3ST1, GART, GATA2, GATAD2B, GBX1, GCAT, GCN1, GCSH, GEMIN5, GFY,
GJA3, GLO1, GLUL, GMNN, GMPR, GNAI1, GNL3, GOLT1A, GPAT2, GPC4, GPRIN1, GRIN2B, GRPEL2, GRWD1, GSDMB, GSE1, GSR, GSTO1, GSTP1, GSTT2B, GTF2B, GTF2H4, GTF3C1, GTSF1, H1-0,
H3-3B, HAS3, HAUS5, HBE1, HBG2, HCN4, HDAC1, HDHD5, HES2, HEXIM1, HIP1R, HMBS, HMGB2, HMGB3, HMGCS1, HMGN3, HMOX2, HNRNPA1, HNRNPAB, HNRNPC, HNRNPD, HNRNPF, HNRNPM, HNRNPU, HOMEZ,
HOXA7, HOXB6, HOXB7, HOXB8, HOXC13, HPCAL4, HPS4, HR, HSD17B4, HSH2D, HSPA12A, HSPA1B, HSPE1, HTATSF1, HTR1B, HYOU1, IDH3B, IDI2, IER3, IFFO2, IFITM3, IGSF3, IL10RA, IL17RB, IL17RE,
IL18, IL27RA, ILF2, ILF3, IMP4, INCENP, INPP5J, INSR, IPO4, IPO9, IRF5, IRX4, ISG20L2, ISOC1, ITGA6, ITGB4, ITPK1, ITPR3, ITPRIPL1, ITPRIPL2, JAG2, JARID2, JCAD, JPT2, JUP,
KCNIP3, KCNK1, KCNK5, KCNK6, KCNN4, KCTD15, KCTD5, KDELR1, KDM1A, KDM3B, KHDRBS1, KHSRP, KIAA1671, KIF22, KIF2C, KIFC1, KISS1R, KLF5, KLHDC4, KLHL23, KLHL8, KLK6, KLK8, KMT2A, KMT2D,
KPNA2, KPNB1, KREMEN1, KREMEN2, KRI1, KRTAP3-1, KSR1, L2HGDH, L3MBTL3, LAPTM4B, LBR, LCN2, LCOR, LETM1, LGALSL, LGI3, LIF, LIMK2, LINGO1, LLGL2, LMNB1, LMNB2, LOC102724023, LRFN1, LRIG1,
LRIG3, LRP5, LRRC61, LRRC8B, LSM12, LSM2, LSR, LTA4H, LTBR, LYAR, LYN, LYNX1, M1AP, MACC1, MACROH2A2, MAFA, MAGEA3, MAGEA9, MAGEB17, MAGEB2, MALL, MAP2K7, MAP3K1, MAP3K21, MAP7,
MAPK12, MAPK13, MAPK1IP1L, MAPK4, MAPT, MARCKSL1, MAVS, MBNL2, MBTD1, MCM10, MCM3, MCM5, MCM7, MCMBP, MCOLN3, MDC1, MDFI, MDH2, MDK, MDM4, MDN1, MED13L, MED17, MELTF, MEN1,
METTL1, METTL17, METTL3, MGMT, MGRN1, MICB, MIURF, MLST8, MMACHC, MMP15, MNX1, MOCOS, MPHOSPH8, MPP3, MPP7, MPZL2, MROH6, MRPL37, MRPL38, MRPL42, MRPS18B, MRPS2, MRPS27, MRPS5, MS4A15,
MSH5, MSI1, MSI2, MSLN, MST1R, MTARC1, MTFMT, MTFP1, MTHFD1L, MTHFD2, MTMR1, MTMR3, MTMR9, MYBBP1A, MYBL2, MYC, MYEOV, MYH10, MYO19, MYO5B, MYO5C, MYO6, MYRF, NALF2, NANOS3,
NBEAL2, NCAPD3, NCAPH, NCAPH2, NDRG2, NDUFB10, NEBL, NECTIN1, NELFA, NELFE, NF2, NFATC1, NFE2L3, NFIA, NFRKB, NGDN, NHSL1, NIPAL1, NIPSNAP1, NKD1, NKD2, NKX1-2, NKX2-1, NLN, NLRP2,
NOB1, NOC2L, NOCT, NOD2, NOL11, NOL9, NOLC1, NOP53, NOP56, NOP58, NOP9, NOSIP, NOTUM, NPIPB13, NPIPB5, NPM3, NR2F1, NRTN, NSD2, NSMF, NSUN2, NUDC, NUDT15, NUP153, NUP188,
NUP50, NUP62, NUP62CL, NXN, OAS3, ODAD2, ODF2, OLFM1, OLFM2, OR51B4, OR51I1, OVOL2, P2RY2, PA2G4, PABIR2, PABPN1, PACSIN1, PAFAH1B2, PARD6B, PARP1, PARP2, PATJ, PATZ1, PAX2, PBX1,
PBX2, PCBD1, PCGF3, PCNA, PCSK9, PDCD11, PDE4A, PDE4B, PDE9A, PDGFB, PDGFRL, PDHX, PDPR, PDZD8, PELP1, PER1, PES1, PGAM5, PHB1, PHF2, PHF5A, PHLDB1, PHLDB2, PHRF1, PIAS4,
PIK3C2B, PINX1, PISD, PITPNB, PKN3, PKP3, PKP4, PLCG2, PLEK2, PLEKHB1, PLEKHH1, PLIN2, PLS1, PLXNB1, PLXNB2, PMS2, PNPT1, PODXL, POGZ, POLDIP3, POLE, POLG2, POLR1B, POLR1D, POLR1E,
POLR1G, POLR2A, POLR3E, POMK, PON3, PPID, PPIE, PPIL1, PPIL2, PPM1D, PPME1, PPP1R10, PPP1R9A, PPP1R9B, PPP2R5D, PPP5C, PPRC1, PPY, PRAME, PRC1, PRDM15, PRDX1, PRG2, PRKCD, PRKCH,
PRKD2, PRKX, PRMT5, PROSER1, PROSER2, PRPF3, PRPF31, PRPF38B, PRR14L, PRRC2A, PRSS22, PSAT1, PSMA4, PSMF1, PSPC1, PTCH1, PTER, PTGES3, PTK7, PTP4A3, PTPN2, PTPN3, PTPRF, PTRH2, PUS1,
PWP1, PWP2, PYCR1, PYDC1, PYGL, RAB11FIP1, RAB38, RAB4A, RAB6B, RABGGTB, RANBP1, RAP1GAP, RAPGEF5, RASAL1, RASGEF1C, RASGRP2, RASSF3, RBFA, RBM12, RBM12B, RBM15, RBM24, RBM26, RBM28, RBMS2,
RBMXL1, RBP1, RBPMS2, RCC1, RCC2, REXO2, RFLNB, RFPL2, RGL3, RGS10, RGS14, RHOB, RHOF, RHPN1, RHPN2, RIOK1, RNF130, RNF149, RNF168, RNF169, RNF2, RNF31, RNF43, RNF8, RNPS1,
RORA, RPAIN, RPF1, RPIA, RPL11, RPL22, RPL26, RPL3, RPL36AL, RPL7, RPL7L1, RPP21, RPS11, RPS18, RPS25, RPS6, RPS6KA1, RPS6KA2, RPS6KA5, RPS6KB1, RPUSD4, RRM2, RRP1B, RSAD1, RSL1D1,
RTL10, RTN4RL1, RUVBL2, S100A4, SAFB, SAMD1, SAP18, SAP30BP, SARS2, SAV1, SCARB1, SCD, SDHA, SDHAF3, SEMA3F, SEPTIN3, SEPTIN9, SETDB1, SF1, SF3A1, SF3B4, SFPQ, SFSWAP, SGPL1, SH2D3A,
SH3BP1, SH3GL3, SHANK2, SHANK3, SHMT2, SHROOM3, SHTN1, SINHCAF, SIRAL2, SKA1, SKA3, SLC12A7, SLC25A19, SLC25A21, SLC25A23, SLC25A3, SLC25A4, SLC25A6, SLC29A1, SLC29A2, SLC35F2, SLC35F3, SLC37A1, SLC38A1, SLC39A4,
SLC39A6, SLC43A2, SLC45A3, SLC68A1, SLCO4A1, SLX9, SMARCB1, SMARCC1, SMARCC2, SMARCD2, SMARCE1, SMG7, SMTN, SMURF2, SNRNP200, SNRNP70, SNRPA, SNRPC, SNRPD2, SNRPD3, SNRPF, SNX5, SOAT2, SOBP, SOCS2,
SOCS4, SORD, SORL1, SOX4, SOX8, SP6, SP9, SPATA13, SPINT1, SPOUT1, SPRY4, SQLE, SRCAP, SREBF2, SRFBP1, SRP68, SRPK1, SRRD, SRRM1, SRRM2, SRRT, SSRP1, ST13, STARD10, STK24,
STK25, STK35, STK39, STOX1, STOX2, SUDS3, SUMO2, SUN1, SUPT16H, SUSD3, SYCP2L, SYMPK, SYNE2, SYT7, SYTL1, SYTL3, TAF2, TAF5, TAF8, TASOR2, TATDN1, TBC1D24, TBC1D30, TBC1D8, TC2N,
TCERG1, TCF20, TCF25, TCF7L2, TCOF1, TCP1, TEAD2, TEAD3, TERF2, TES, TET3, TFAP2A, TFAP4, TFCP2, TFDP1, TGIF1, THOC5, THOC6, THRAP3, TIAM1, TICRR, TIMELESS, TIMM44, TJP3, TMC6,
TMEM131L, TMEM132A, TMEM184A, TMEM216, TMEM97, TNFRSF10A, TNFRSF18, TNK1, TNRC6B, TNRC6C, TNS1, TOB1, TOB2, TOM1L1, TOMM22, TOMM40, TOMM6, TOP1MT, TP53I11, TP73, TPD52L1, TPM2, TPPP, TPR, TRA2A,
TRA2B, TRAF7, TRAP1, TRIB1, TRIB3, TRIM14, TRIM26, TRIM28, TRIM72, TRIP10, TRMU, TRNP1, TROAP, TRRAP, TSEN54, TSPAN33, TSR1, TSTD1, TTC7B, TTLL12, TTLL4, TUBB4A, TUBE1, TUBGCP3, TUBGCP6,
TULP4, TWNK, TXN2, TYMS, U2AF1, UBAP2L, UBASH3B, UBE2G2, UBE2I, UBE2K, UBE2L3, UBE2N, UBE2O, UBE4A, UBQLN4, UBTF, UFD1, UHRF1, UNC13A, UNC5A, URB1, USF3, USH1G, USP28, USP32,
USP36, UTP18, UXT, VAMP8, VARS1, VAV1, VPS52, VPS72, VTA1, WAC, WDR12, WDR3, WDR43, WDR46, WDR75, WNT16, WRAP73, WRNIP1, WWC1, XAB2, XPO5, XRCC6, YBX1, YBX2, YBX3,
ZBED2, ZBED4, ZBTB5, ZC3H7B, ZCCHC14, ZCCHC2, ZCCHC3, ZDHHC6, ZIM3, ZKSCAN3, ZNF121, ZNF138, ZNF165, ZNF185, ZNF273, ZNF33B, ZNF343, ZNF385A, ZNF395, ZNF430, ZNF609, ZNF613, ZNF618, ZNF652, ZNF74,
ZNF76, ZNF765, ZNF83, ZNG1C, ZNHIT6, ZSCAN32

Set: GSE147626 2 V 0 GLUTATHIONE HUMAN
Study: GSE147626
